Organism: Homo sapiens
Source: BioGRID ORCS
Library: CRISPRn (Hundley, 2021) (CRISPRn, knockout, Cas9)
Format: Pool, positive and negative selection
Genes scored: 697
Analysis: Log2 Fold Change (L2FC)
Hit criterion: Score.1 (Log2FC) <= -0.3 AND Score.2 (p-Value) <= 0.01 OR Score.1 (Log2FC) >= 0.3 AND Score.2 (p-Value) <= 0.01
Study: Hundley FV (2021), PMID 33539788

Hits (34):
- FBXW7 (F-box and WD repeat domain containing 7): Log2FC -0.783
- TRIP12 (thyroid hormone receptor interactor 12): Log2FC -0.635
- UBR5 (ubiquitin protein ligase E3 component n-recognin 5): Log2FC -0.602
- ZBTB7A (zinc finger and BTB domain containing 7A): Log2FC -0.575
- BAP1 (BRCA1 associated deubiquitinase 1): Log2FC -0.537
- HUWE1 (HECT, UBA and WWE domain containing E3 ubiquitin protein ligase 1): Log2FC -0.536
- UBE4B (ubiquitination factor E4B): Log2FC -0.517
- RNF20 (ring finger protein 20): Log2FC -0.491
- ZBTB14 (zinc finger and BTB domain containing 14): Log2FC -0.447
- PRPF19 (pre-mRNA processing factor 19): Log2FC -0.437
- FBXO42 (F-box protein 42): Log2FC -0.42
- ELOA (elongin A): Log2FC -0.42
- UBE3D (ubiquitin protein ligase E3D): Log2FC -0.419
- RNF19A (ring finger protein 19A, RBR E3 ubiquitin protein ligase): Log2FC -0.396
- ZBTB17 (zinc finger and BTB domain containing 17): Log2FC -0.384
- RBBP6 (RB binding protein 6, ubiquitin ligase): Log2FC -0.38
- STUB1 (STIP1 homology and U-box containing protein 1): Log2FC -0.355
- SPOP (speckle type BTB/POZ protein): Log2FC -0.354
- RNF113A (ring finger protein 113A): Log2FC -0.336
- KDM2A (lysine demethylase 2A): Log2FC -0.333
- ZBTB10 (zinc finger and BTB domain containing 10): Log2FC -0.321
- NOSIP (nitric oxide synthase interacting protein): Log2FC -0.318
- RNF19B (ring finger protein 19B): Log2FC -0.307
- VPS18 (VPS18 core subunit of CORVET and HOPS complexes): Log2FC -0.305
- TRIM71 (tripartite motif containing 71): Log2FC 0.312
- CNOT4 (CCR4-NOT transcription complex subunit 4): Log2FC 0.324
- DCAF7 (DDB1 and CUL4 associated factor 7): Log2FC 0.355
- USP7 (ubiquitin specific peptidase 7): Log2FC 0.357
- NACC1 (nucleus accumbens associated 1): Log2FC 0.364
- SMURF2 (SMAD specific E3 ubiquitin protein ligase 2): Log2FC 0.369
- RNF11 (ring finger protein 11): Log2FC 0.378
- KEAP1 (kelch like ECH associated protein 1): Log2FC 0.384
- SMURF1 (SMAD specific E3 ubiquitin protein ligase 1): Log2FC 0.435
- MIB1 (MIB E3 ubiquitin protein ligase 1): Log2FC 0.487

Screen: Increased/decreased drug resistance in HAP-1, Colchicine 15 nM
The authors screened for human ubiquitin pathway genes, including 629 E3 ubiquitin ligases and 56 deubiquitinating enzymes (DUBs), whose knockout led to increased resistance to the specified drug (positive log2fc) or increased sensitivity to the drug (negative log2fc).|Biological process: Mitosis
Cells: HAP-1 (Chronic Myelogenous Leukemia Cell Line)
Setup: Drug Exposure, 8 Days, Colchicine 15 nM
Phenotype: response to chemicals
